Organism: Homo sapiens
Source: Enrichr library HDSigDB Human 2021
Set type: gene signatures collected for Huntington's disease research
Resource: https://www.hdinhd.org/

Genes (157):
ABCG4, ABRACL, AFG1L, ANK1, ANKRD24, APCDD1, ARL4A, ARPP21, ATP13A2, B4GALT7, BCL11B, BOLA2, BOLA2B, CACNA2D1, CADPS2, CALM1, CALM2, CALM3, CAMK4, CCDC136, CCN3, CCND1, CD34, CHKB, CHST1,
CLPP, CNDP2, COMMD9, COMTD1, CRIM1, CSTB, CUX1, CYFIP1, DAB2IP, DDIT3, DDX5, DGAT1, DNAAF11, DNAJB2, DUSP22, DUT, ECI2, EGFL7, EGR1, EHBP1L1, EIF3E, ELOVL2, EML3, ENC1, ENDOG,
ENTPD4, EPB41L3, ERMP1, FASTKD1, FBXO2, FGF13, FKBP9, FLYWCH1, FMC1, FMC1-LUC7L2, FUNDC2, FXYD7, G6PD, GFER, GGH, GNG10, GPD1, GPM6A, GPR85, GUSB, ID2, IQGAP1, IRF3, JUN, KCNB1,
KCND2, KCNH2, KCNMB2, KHDRBS3, KLC4, LAMP5, LAPTM4B, LARP7, LCLAT1, LDHA, LENG1, LIPA, MAGED2, MAGI1, MANBA, MAP4K5, MED31, MINDY1, MMD2, MYLK, MYT1L, NAB2, NFIB, NFIX, NIPAL2,
NNT, NRAS, NSMCE2, NUDT4, OTUD7B, PACSIN2, PCDHB3, PLPPR4, POFUT2, POU6F1, PPP1R3C, PPP3CA, PTK2B, PTPN12, R3HCC1, RALB, RALGDS, RAMP1, RASGRP2, RBFOX3, RNF2, S100A10, SARS1, SCN2A, SCYL1,
SELENON, SEMA6C, SFXN4, SHFL, SLC27A2, SLC29A2, SLC35H1, SLC39A13, SLC4A3, SLCO3A1, SLK, SNCA, SNX19, SNX21, SOCS2, SORCS2, SORCS3, SPSB4, SRPK2, ST3GAL6, STARD5, STX17, SYNGR3, TGFB2, TGFB3,
TMEM158, TNRC6A, TPD52L1, UCKL1, UGP2, USP1, WASF1

Set: Hippocampal (Sst+), Cingulate (Pvalb+) And LGN Interneuron Gene Module PMID19638972
Study: PMID:19638972
